Organism: Homo sapiens
Source: CM4AI KOLF21J CRISPRi Gene Perturbation Atlas, Harmonizome

Up-regulated genes (289):
PRDM7, LAMB4, CRLF2, TGFBR1, LOC122539214, RAC2, DLK1, CD177, CACNG6, KLRK1, PIGZ, GOLGA8R, PLET1, HSPB9, MT1F, GDA, CD79B, COL9A2, ZNF283, KCNH3, SCX, TEX12, TMEM255A, SOX14, CCDC177,
ALDH3B1, ADRB1, LSM7, TP63, TM4SF18, QRFP, PCDHGC3, SIRPB2, SACK1B, UBE2QL1, PNMA8B, PCED1A, PGLYRP1, NUTM2B, SMCO3, ZBTB16, TGFBI, NLRP10, FER, TMEM121, FGF19, LGR6, CCDC78, ZCCHC12, ANKRD34A,
CNBD1, MGST2, LILRB3, AOC2, LRRC38, PTGER2, ACR, GRM1, BOLL, NIPSNAP3B, GGN, GNG8, S100A14, RSPRY1, GPRC5D, HRH4, RSPH10B, SGCZ, CYP2C18, CAT, FAM180A, ATOH1, GOLGA7B, FAIM2, NPIPA2,
TBC1D3L, KCTD13, GUCY2F, LDHC, TMEM45B, GDF6, ASAH1, ATG4A, DNAJC15, GRIA4, GPR20, BCO1, IL11, DAND5, APOO, PTPRR, SEMG1, LRRD1, HSD17B1, FRK, GCKR, HLA-DRA, ZNF404, TIMM10, CDK20,
C15orf62, GDF7, GAD2, GJD3, PCDHGA9, POGLUT2, SSTR5, PRH2, FPR3, ZNF285, CCDC159, ABCA9, FGF8, CFB, TAS2R30, SLC38A3, GJA10, TLL1, PRDM1, TREML4, PTX3, TMPRSS9, DDC, USP35, CTSW,
SKOR1, ARSF, FLACC1, DIPK1C, CXCL14, CFAP144, CD300LF, LRRC66, H3-7, PSCA, SRL, GPALPP1, DCDC2, MAGEC3, PPP1R3F, ARHGEF10L, TMEM139, NOMO3, NFKB2, KIAA0513, ZNF648, PRSS3, PNLIPRP2, SYT1, CD36,
SIRT2, TAS2R46, MUCL3, RAMP1, FOXL2NB, AIMP2, KCNRG, TPPP2, PF4V1, B3GNT8, OR13A1, ENTHD1, RGN, TRIM34, PCDHGB1, SHC1, COL15A1, LCA5L, CCDC85B, GHDC, PROX2, ALX4, NPM2, MRAP, PPARG,
PRRT4, SLX1A, PDE6C, TXN2, MYH2, OPRL1, TBCB, ZBTB10, KCNJ8, FAM107A, CLCNKA, TMEM134, FLI1, VSTM1, PTPRN, SDS, SVEP1, COL16A1, LTB4R2, SHISA6, ZNF792, DCAF4L1, SSTR1, C10orf90, CENPM,
INTS13, IRF8, FUT5, SMLR1, HAND1, TEFM, MAFA, RIN1, GJC2, GDF10, IL4, CCDC121, ERVFRD-1, DRD2, DPEP2, MPZ, SLC26A7, GNS, AVPI1, RIPK1, SHCBP1, PRR15, CFAP65, EFCAB12, WNK4,
RIPPLY2, OR1L6, CHST5, NMUR2, ARHGDIG, RUMY2, RORC, DNAAF1, AKR7L, BHLHA15, SP140L, CCN3, FUT6, CELA2A, C2, SLC22A14, ARMH2, GMFG, GRIA2, NPIPB9, TCF21, SLC15A1, ARPP19, ACOX2, ZBTB42,
CCDC38, RASA4B, CALD1, UNC45B, AOC1, RUSF1, ADRB2, PHOSPHO1, CTRB1, SWSAP1, GRM6, FYB2, TEX52, PLA2G10, TNC, TEX19, NELFCD, S100A7, HNRNPA1L2, GNMT, HPCAL4, SLC6A17, DEFB134, SCN2B, ZNF671,
OPRM1, NRGN, TCAP, DOCK1, HES2, ZFP57, TAS1R1, KCNJ15, RASSF10, PRSS54, BNIPL, SPTLC1, PRR22, LTC4S

Silenced gene: EIF4G3
